Set: AE-21-BF25_1uM
Species: Homo sapiens
Database: Harmonizome dataset NIBR DRUG-seq U2OS MoA Box Gene Expression Profiles
Description: Dose=1uM, (2S)-2-amino-4-phosphonobutanoic acid, mgluR8 Agonists;mgluR4 Agonists targeting GRM4, GRM8 (Novartis, 179394)
Link: https://pubchem.ncbi.nlm.nih.gov/compound/179394
Set type: drug perturbation
Association: gene-drug perturbation associations by differential expression of gene following drug perturbation
Measurement: gene expression by RNA-seq

Increased expression (2):
TIMM8B RPL36A-HNRNPH2
